# BRD-K62810658_PD 98059_HT29_24.0_h_10.0_um

Organism: Homo sapiens
Source: Harmonizome dataset LINCS L1000 CMAP Signatures of Differentially Expressed Genes for Small Molecules
Set type: small molecule perturbation
Association: gene-small molecule associations by differential expression of gene following small molecule perturbation
Measurement: gene expression by L1000 assay

Increased expression (40):
ADH1C, SESN1, DNTT, CYP2C8, OLFM4, VEGFA, HILPDA, PCK1, CEACAM7, ASS1, MT1F, FGA, PSMB8, COL3A1, IFI27, ZNF395, PRUNE2, PLCB4, GALNT3, MME, FGG, 1060P11.3, FOXO3, BNIP3L, ADM,
SOD2, PBLD, PPP1R3C, GC, RCBTB2, GPM6B, BLNK, SELENBP1, TOX, FSTL1, PXDN, TNFSF10, KRT4, CFB, S100A8

Decreased expression (33):
ANP32E, ANXA1, AXL, CRIP1, CRIP2, CST3, DENND5A, DUSP4, EGR3, EXOSC4, FOS, FOSB, FOSL1, HOMER1, ICAM2, INPP1, KCTD12, LAMP5, LEF1, LSR, MCL1, MRPS30, NIBAN1, NR4A2, PHLDA1,
PHLDA2, PLEC, RGS2, SELL, SERPINE2, SRGN, STEAP1, TSPYL4
